# Obatoclax

Organism: Homo sapiens
Source: Enrichr library LINCS L1000 Chem Pert Consensus Sigs
Set type: genes differentially expressed after treatment with a drug or compound
Resource: https://maayanlab.cloud/sigcom-lincs/#/Download

Up-regulated or higher (245):
PHLDA2, HERPUD1, WBP2, PRSS3, ALCAM, CALU, FTH1, SLC7A1, RDH11, SLC2A3, IRS2, PSAT1, SLCO4A1, MME, MANF, GOLT1B, KDM3A, UAP1L1, SEC31A, ACAT2, BHLHE40, MUC5B, DNAJB9, TNFRSF10B, DUSP6,
HMGA2, ALDOA, RAP1GAP, ME1, PHGDH, NDRG1, SQSTM1, FDPS, SCML1, QPCT, DAP, TBC1D9, CNIH4, STEAP1, SLC2A6, IER3, TRIB3, TFF1, NPC2, PCK2, RELB, TIMP1, SCD, AQP9, KDELR2,
PGM1, EMP3, CD46, NRN1, CXCL3, IL1A, ALDOC, COMP, MTHFD2, NEU1, PTX3, DHCR24, PGK1, ASPH, ACACA, SREBF1, MMP9, SERINC5, ATF4, DUSP5, MYDGF, EBP, FKBP11, MXI1, PANK3,
GSTO1, BNIP3L, SC5D, BHLHE41, ELOVL5, SLC39A14, SLC7A11, SQLE, CYP51A1, LAMB3, DUSP4, PYGB, INHBA, MAGED1, GBE1, HK2, FASN, GRB10, SLC43A3, AK4, EDEM1, TNFAIP6, PLAU, SLC50A1, NPC1,
HSPA13, SHMT2, ACSL3, SLC17A5, YIF1A, ARFGAP3, PDK1, EIF4EBP1, ELOVL6, NUPR1, LSS, CTH, SERP1, CD9, DHCR7, KDELR3, SPAG4, MLPH, PLAT, SPP1, BCAT1, ERG28, GLRX, COL10A1, MAFF,
IGF2BP3, MMD, TMEM97, PLAUR, STC1, CHI3L1, VAT1, DBI, NAMPT, PGM3, LIPA, TMEM243, EVI2A, ARMCX3, PYCR1, MMP1, INSIG1, ENO2, NSDHL, PSD3, ASNS, SPRY2, GK, XBP1, DRAM1,
FKBP14, PTGS2, PHLDA1, ANXA5, G0S2, LY96, MVD, ARF4, HILPDA, PGD, TMEM45A, IDI1, RNMT, LIPG, LOX, SREBF2, SLC19A2, TMEM158, CCNG2, FN1, CTSB, ECM1, UAP1, SLC6A8, SEC24D,
CSTB, FADS2, ISG20, ACSL1, FAM162A, UFM1, SSR4, CCL20, TMEM41B, INSIG2, PLOD2, SPRY4, CEMIP, EIF2AK3, FDFT1, SEC24A, AREG, GFPT1, UPP1, GNG11, ACLY, LDLR, GREM1, ARG2, IDH1,
TFF3, ERO1A, AACS, ITGB5, CAPG, DDIT3, ACO1, MSMO1, HMGCS1, SEC23A, TTC3, SLC33A1, HSD17B7, P4HA2, MYO1D, WIPI1, RAB20, BNIP3, GALE, TSC22D3, RRAGD, CD55, FOSL1, DDIT4, HMGCR,
CTSK, HMOX1, VEGFA, GNPDA1, P4HA1, TM7SF2, FAM50A, CXCL8, QPRT, FADS1, LPIN1, SLC16A6, XPOT, GPNMB, NUCB2, S100P, NT5E, ARHGEF2, MGLL, FAM114A1

Down-regulated or lower (240):
ABCA8, ABCF3, ACTA2, ACTG2, ADA2, ADAM28, ADH1B, ADIRF, AHSA1, AKR1C2, AKR1C3, ALDH1A1, ALDH3A1, AMOTL2, AOPEP, APOBEC3G, AQP1, AQP3, ARPC5L, ASRGL1, AUTS2, BLMH, BRD8, BST2, BYSL,
C1QA, C1QB, CA2, CADM1, CCL5, CCND3, CCT2, CD38, CD96, CDC20, CDKN2C, CEBPZ, CIRBP, CLDN10, CLU, CNN1, COG4, COL1A1, COL3A1, COL4A6, CP, CRABP1, CRYAB, CSRP2, CTPS1,
CTR9, CTSW, CX3CR1, CXADR, CXCL12, CYP4B1, DDX60, DECR1, DEFB1, DHRS2, DNAJA1, DNAJB1, EDN1, EFEMP1, EFHD1, ELAC2, EML1, EPCAM, FABP5, FAIM, FAM107A, FBLN5, FCER1A, FGFR3, FHL1,
FOXC1, FRS2, GABRP, GALC, GAS1, GBA3, GBP1, GLIPR1, GPM6B, GRWD1, HDAC2, HERC5, HERC6, HLA-DQA1, HMGN3, HNRNPAB, HNRNPM, HSD17B10, HSPA1A, HSPA8, HSPB1, HSPB8, HSPH1, ID1, ID3,
ID4, IDO1, IFI27, IFI44, IFI44L, IFIT1, IGF1R, IK, ISYNA1, JPT1, KAZN, KIF20A, KIF2C, KLF10, KPNA2, KRT13, KRT19, KRT23, KRT7, KRT8, LAMP3, LAPTM4B, LSG1, LYPD1, MAOB,
MATN2, MCM10, MECOM, MGP, MID1, MIS18A, MRPL12, MS4A6A, MX1, MXRA5, MYBL1, MYCBP, MYH10, MYL9, NHERF1, NOP56, NUP107, NXN, OBSL1, OLFM1, OLFML2A, ORC5, P3H2, PALLD, PALMD,
PBX1, PDLIM1, PIK3R3, PLAAT4, PLK1, PLK2, PNMA8A, PODXL, POLR2I, POLR2L, POP5, POSTN, PPM1G, PPP1R1A, PRIM2, PRKAR2B, PROM1, PRPF4, PRSS23, PTGER4, RAB11FIP1, RAE1, RANBP6, RBKS, RBM14,
RBP1, RFC5, RGS2, RHOB, RIDA, RIPK4, RPS4Y1, RRS1, RTP4, RUVBL2, S100A8, S100A9, SAMHD1, SAMM50, SAXO6, SCGB2A1, SELENOP, SELENOW, SERBP1, SERPING1, SFPQ, SLPI, SNRNP25, SNRPF, SORBS1,
SPA17, SPDL1, SPR, SRRT, SRSF7, STON1, SYNM, SYNPO, TACSTD2, TAGLN, TARBP1, TARP, TEK, TFDP2, TMEM14A, TMSB15A, TNFSF10, TOX, TP53I3, TPD52L1, TPM1, TPM2, TPRKB, TRA2B, TRIAP1,
TRIM14, TRIM22, TRIM28, TSPYL4, TSPYL5, TUFM, U2AF1, UBE2S, UCP2, VAMP8, VTCN1, VWF, WWTR1, ZNF45, ZNF544
